Organism: Homo sapiens
Source: Enrichr library LINCS L1000 Chem Pert
Set type: genes differentially expressed after treatment with a drug or compound
Resource: https://clue.io/

Up-regulated or higher (110):
- ABCC5 (ATP binding cassette subfamily C member 5)
- ANKRD36B (ankyrin repeat domain 36B)
- ARG2 (arginase 2)
- ASPN (asporin)
- ASS1 (argininosuccinate synthase 1)
- BCL11A (BCL11 transcription factor A)
- BID (BH3 interacting domain death agonist)
- BLNK (B cell linker)
- BTG2 (BTG anti-proliferation factor 2)
- CCL20 (C-C motif chemokine ligand 20)
- CD300A (CD300a molecule)
- CD9 (CD9 molecule)
- CDC25B (cell division cycle 25B)
- CDC50B (cell division cycle 50 P4-ATPase accessory subunit B)
- CDK19 (cyclin dependent kinase 19)
- CEACAM1 (CEA cell adhesion molecule 1)
- CHN2 (chimerin 2)
- CLEC2B (C-type lectin domain family 2 member B)
- COX7A1 (cytochrome c oxidase subunit 7A1)
- CSF1R (colony stimulating factor 1 receptor)
- CSNK2A2 (casein kinase 2 alpha 2)
- CXCL8 (C-X-C motif chemokine ligand 8)
- DENND1B (DENN domain containing 1B)
- DIAPH2 (diaphanous related formin 2)
- DLK1 (delta like non-canonical Notch ligand 1)
- DOCK4 (dedicator of cytokinesis 4)
- DPP4 (dipeptidyl peptidase 4)
- DUSP6 (dual specificity phosphatase 6)
- EGR1 (early growth response 1)
- EGR3 (early growth response 3)
- ERBB4 (erb-b2 receptor tyrosine kinase 4)
- F13A1 (coagulation factor XIII A chain)
- FN1 (fibronectin 1)
- FOSB (FosB proto-oncogene, AP-1 transcription factor subunit)
- FZD5 (frizzled class receptor 5)
- GAB2 (GRB2 associated binding protein 2)
- GPNMB (glycoprotein nmb)
- GPR37 (G protein-coupled receptor 37)
- GSE1 (Gse1 coiled-coil protein)
- GUCY1A1 (guanylate cyclase 1 soluble subunit alpha 1)
- H2BC8 (H2B clustered histone 8)
- HDAC9 (histone deacetylase 9)
- HGF (hepatocyte growth factor)
- HLA-DQA1 (major histocompatibility complex, class II, DQ alpha 1)
- HLA-DQB1 (major histocompatibility complex, class II, DQ beta 1)
- HMGN4 (high mobility group nucleosomal binding domain 4)
- HSD17B11 (hydroxysteroid 17-beta dehydrogenase 11)
- HSD17B2 (hydroxysteroid 17-beta dehydrogenase 2)
- IDS (iduronate 2-sulfatase)
- IL10RA (interleukin 10 receptor subunit alpha)
- INSR (insulin receptor)
- IQCE (IQ motif containing E)
- IRAG2 (inositol 1,4,5-triphosphate receptor associated 2)
- IRF6 (interferon regulatory factor 6)
- KDM7A (lysine demethylase 7A)
- KIF5C (kinesin family member 5C)
- KLHL24 (kelch like family member 24)
- LPAR6 (lysophosphatidic acid receptor 6)
- MAF (MAF bZIP transcription factor)
- MAFF (MAF bZIP transcription factor F)
- MAN1A1 (mannosidase alpha class 1A member 1)
- MED13L (mediator complex subunit 13L)
- MIR22HG (MIR22 host gene)
- MMD (monocyte to macrophage differentiation associated)
- MTMR11 (myotubularin related protein 11)
- MXRA7 (matrix remodeling associated 7)
- N4BP2L1 (NEDD4 binding protein 2 like 1)
- NPTX2 (neuronal pentraxin 2)
- NR4A2 (nuclear receptor subfamily 4 group A member 2)
- NTS (neurotensin)
- OSBPL3 (oxysterol binding protein like 3)
- PDE9A (phosphodiesterase 9A)
- PEG3 (paternally expressed 3)
- PHIP (PHIP subunit of CUL4-Ring ligase complex)
- PLCG2 (phospholipase C gamma 2)
- PRKCH (protein kinase C eta)
- PTGS2 (prostaglandin-endoperoxide synthase 2)
- PTPRO (protein tyrosine phosphatase receptor type O)
- RABGAP1L (RAB GTPase activating protein 1 like)
- RAPGEF5 (Rap guanine nucleotide exchange factor 5)
- RGCC (regulator of cell cycle)
- RGS10 (regulator of G protein signaling 10)
- RGS17 (regulator of G protein signaling 17)
- RNASE6 (ribonuclease A family member 6)
- SAT1 (spermidine/spermine N1-acetyltransferase 1)
- SCD5 (stearoyl-CoA desaturase 5)
- SELENOP (selenoprotein P)
- SEMA3C (semaphorin 3C)
- SERPINF1 (serpin family F member 1)
- SIK3 (SIK family kinase 3)
- SLC38A1 (solute carrier family 38 member 1)
- SLC6A8 (solute carrier family 6 member 8)
- SOX4 (SRY-box transcription factor 4)
- SPINK1 (serine peptidase inhibitor Kazal type 1)
- ST18 (ST18 C2H2C-type zinc finger transcription factor)
- ST6GAL1 (ST6 beta-galactoside alpha-2,6-sialyltransferase 1)
- STXBP2 (syntaxin binding protein 2)
- SYK (spleen associated tyrosine kinase)
- SYT1 (synaptotagmin 1)
- TF (transferrin)
- TREM1 (triggering receptor expressed on myeloid cells 1)
- TRPS1 (transcriptional repressor GATA binding 1)
- UTP14A (UTP14A small subunit processome component)
- VAV3 (vav guanine nucleotide exchange factor 3)
- VNN1 (vanin 1)
- XIST (X inactive specific transcript)
- ZDHHC11 (zDHHC palmitoyltransferase 11)
- ZNF195 (zinc finger protein 195)
- ZNF292 (zinc finger protein 292)
- ZNF331 (zinc finger protein 331)

Down-regulated or lower (97):
- AK1 (adenylate kinase 1)
- AKAP12 (A-kinase anchoring protein 12)
- AKR1B10 (aldo-keto reductase family 1 member B10)
- ALDH1A1 (aldehyde dehydrogenase 1 family member A1)
- ALDH3A1 (aldehyde dehydrogenase 3 family member A1)
- ANXA6 (annexin A6)
- ASPH (aspartate beta-hydroxylase)
- ATP5MC1 (ATP synthase membrane subunit c locus 1)
- BAG2 (BAG cochaperone 2)
- BCHE (butyrylcholinesterase)
- BEX3 (brain expressed X-linked 3)
- BIN1 (bridging integrator 1)
- BNIP3 (BCL2 interacting protein 3)
- BST2 (bone marrow stromal cell antigen 2)
- CALML5 (calmodulin like 5)
- CD59 (CD59 molecule (CD59 blood group))
- CDC42 (cell division cycle 42)
- CDH2 (cadherin 2)
- CFH (complement factor H)
- CKAP4 (cytoskeleton associated protein 4)
- CLIC3 (CLIC family member 3)
- CLU (clusterin)
- COL5A1 (collagen type V alpha 1 chain)
- CSRP1 (cysteine and glycine rich protein 1)
- CXCL12 (C-X-C motif chemokine ligand 12)
- DDIT4 (DNA damage inducible transcript 4)
- DHCR24 (24-dehydrocholesterol reductase)
- EBP (EBP cholestenol delta-isomerase)
- EIF4EBP1 (eukaryotic translation initiation factor 4E binding protein 1)
- EMP3 (epithelial membrane protein 3 (MAM blood group))
- ENO1 (enolase 1)
- ERAP2 (endoplasmic reticulum aminopeptidase 2)
- FAM162A (family with sequence similarity 162 member A)
- FKBP14 (FKBP prolyl isomerase 14)
- FSTL1 (follistatin like 1)
- G3BP1 (G3BP stress granule assembly factor 1)
- GALE (UDP-galactose-4-epimerase)
- GAS1 (growth arrest specific 1)
- GBP1 (guanylate binding protein 1)
- GNG12 (G protein subunit gamma 12)
- GSTM3 (glutathione S-transferase mu 3)
- GSTT1 (glutathione S-transferase theta 1)
- HEG1 (heart development protein with EGF like domains 1)
- HLA-B (major histocompatibility complex, class I, B)
- HMGCS1 (3-hydroxy-3-methylglutaryl-CoA synthase 1)
- HSPB8 (heat shock protein family B (small) member 8)
- IARS1 (isoleucyl-tRNA synthetase 1)
- ID1 (inhibitor of DNA binding 1)
- IDH1 (isocitrate dehydrogenase (NADP(+)) 1)
- IFI27 (interferon alpha inducible protein 27)
- IFI44L (interferon induced protein 44 like)
- IFITM2 (interferon induced transmembrane protein 2)
- IGKC (immunoglobulin kappa constant)
- KCNJ16 (potassium inwardly rectifying channel subfamily J member 16)
- KRT14 (keratin 14)
- KRT6B (keratin 6B)
- LAMC1 (laminin subunit gamma 1)
- LAPTM4B (lysosomal protein transmembrane 4 beta)
- LRRC17 (leucine rich repeat containing 17)
- LY6D (lymphocyte antigen 6 family member D)
- MATN2 (matrilin 2)
- MLEC (malectin)
- MSMO1 (methylsterol monooxygenase 1)
- MYCBP (MYC binding protein)
- NEFL (neurofilament light chain)
- NOTCH2 (notch receptor 2)
- NR2F2 (nuclear receptor subfamily 2 group F member 2)
- P4HA2 (prolyl 4-hydroxylase subunit alpha 2)
- PBK (PDZ binding kinase)
- PCLAF (PCNA clamp associated factor)
- PCNA (proliferating cell nuclear antigen)
- PDLIM2 (PDZ and LIM domain 2)
- PEX11A (peroxisomal biogenesis factor 11 alpha)
- PGAM1 (phosphoglycerate mutase 1)
- PGD (phosphogluconate dehydrogenase)
- PHGDH (phosphoglycerate dehydrogenase)
- PIR (pirin)
- PLOD2 (procollagen-lysine,2-oxoglutarate 5-dioxygenase 2)
- PPIC (peptidylprolyl isomerase C)
- PRDX1 (peroxiredoxin 1)
- PSMB8 (proteasome 20S subunit beta 8)
- RFC2 (replication factor C subunit 2)
- RPN2 (ribophorin II)
- S100A2 (S100 calcium binding protein A2)
- SERBP1 (SERPINE1 mRNA binding protein 1)
- SERPINB3 (serpin family B member 3)
- SFN (stratifin)
- SLC16A3 (solute carrier family 16 member 3)
- SLPI (secretory leukocyte peptidase inhibitor)
- STAT1 (signal transducer and activator of transcription 1)
- TMEM14A (transmembrane protein 14A)
- TMEM255A (transmembrane protein 255A)
- TMEM47 (transmembrane protein 47)
- TRIM16 (tripartite motif containing 16)
- TSPAN3 (tetraspanin 3)
- TSPAN4 (tetraspanin 4)
- UCHL1 (ubiquitin C-terminal hydrolase L1)

Set: LJP006 HS578T 24H-GSK-1059615-10
